5149715-890
Homo sapiens, Harmonizome dataset CMAP Signatures of Differentially Expressed Genes for Small Molecules

Set type: small molecule perturbation
Association: gene-small molecule associations by differential expression of gene following small molecule perturbation
Measurement: gene expression by microarray

Increased expression (96):
ABHD17B, ALCAM, APBB2, ARID3B, BAG4, BCL7A, BTG2, C1orf159, CASZ1, CD58, CLDN1, CRELD1, CRTC1, CTNS, CYP1A1, CYP1B1, DACH1, DHODH, DNAJB4, EED, EPHB3, ERO1A, ERP44, FCMR, FGD1,
FHL1, FLVCR2, FNDC3A, FOXJ3, GSK3A, GSPT1, HEY2, HIVEP2, HMGN5, HNMT, HSPA12A, INPP5B, INPP5E, INPP5J, IRF6, ITGB5, KCNJ3, KDM5A, KPNA5, KRT13, LIN7A, LZTS3, MAB21L4, MECR, MITF,
MMP15, MSX1, NEB, NEBL, OASL, OGFRL1, PAX8, PCNX1, PIGL, PLEKHM1, PPIA, PPIL2, PRKACA, PRKD3, PTPN11, RAB3IL1, RER1, RNF43, RRN3, RUNDC3B, SAMD4A, SCG2, SH2B3, SLC20A2, SLC48A1,
SMTN, SOS2, SP1, SPART, TADA3, TAF4B, TET3, TLE1, TP53I11, TPI1, TRIO, VAX2, VPS54, WRAP53, ZBTB6, ZNF16, ZNF222, ZNF37BP, ZNF473, ZNF787, ZNF79

Decreased expression (98):
ZNF134, TUT1, KYAT1, EEF2KMT, CDK20, AKR7A3, YEATS2, XRCC2, ZNF675, ZNF160, MRPL52, PRRG2, IGFLR1, PHLPP1, ADGRE5, CRY2, GPR87, NRSN2, GTF2H3, DGAT1, NACA2, LOC100272216, MINDY3, LYPD3, MRNIP,
USP6NL, CGREF1, C14orf132, LOC730101, GUCY1B2, TRNAU1AP, CSPP1, ACTR8, FBXW12, INPP5K, RAPSN, CLCN6, PRPH, HOOK1, IPO8, CENPO, VAV1, STAG3L1, RASAL1, GNA14, CLSTN2, ZNF34, GUSBP3, KIAA0894, MIS18BP1,
ZNF428, C14orf93, CUEDC1, LIME1, CORT, GTF3C5, ASB8, MMP9, SAMD9, SUZ12P1, PLCXD1, LRRC49, ZNF76, PRKAB2, RNF19A, BAK1, GTF2H2B, RANBP17, DCAF16, PCDHA5, XYLT2, LSM14B, ATP8B1, ALS2CL, ANPEP,
TMC5, SNX15, PARD6A, BMP4, EXD3, NAG18, LYPLA2P1, ASPHD1, PDE12, DRC8, PLEKHA6, CNKSR1, MAST3, HYI, MTERF4, GNL3LP1, TRIM52, MYO1E, DUSP8, MAPKBP1, PIGZ, ZBTB48, GMEB1
